# CRCGN015_MCF10A.TP53.M_24H:E09

Organism: Homo sapiens
Source: Harmonizome dataset Carcinogenome Chemical Perturbation Carcinogenicity Signatures
Set type: small molecule perturbation
Association: gene-small molecule perturbation associations by differential expression of gene following small molecule perturbation
Measurement: gene expression by L1000 assay

methenamine 11.16 um perturbation at 24 h in MCF10A.TP53.M (Carcinogenome)

Increased expression (48):
PLCB3, LAGE3, UBR7, CASP2, NR3C1, VGLL4, TBX2, CCNF, NARS2, KIF5C, WIF1, AAMDC, CLNS1A, GRB10, RBBP5, THAP12, PRKCQ, WDR76, COA4, PPP3R1, PKN1, THRAP3, NXT2, SMU1, DCTN4,
SNRNP40, MDM4, FCHSD2, WDR7, TBL1XR1, NDUFC2, ALG8, HNRNPH1, RSF1, CTNNB1, TRIM25, MTA2, PRX, APTX, RXYLT1, SSR3, INCENP, ETV6, VSTM4, GAB2, ARRB1, TLK1, EMSY

Decreased expression (21):
- YME1L1 (YME1 like 1 ATPase)
- BASP1 (brain abundant membrane attached signal protein 1)
- VDAC1 (voltage dependent anion channel 1)
- RPA3 (replication protein A3)
- KDM3A (lysine demethylase 3A)
- THAP11 (THAP domain containing 11)
- CEACAM8 (CEA cell adhesion molecule 8)
- DEFA4 (defensin alpha 4)
- ZNF248 (zinc finger protein 248)
- ALDH7A1 (aldehyde dehydrogenase 7 family member A1)
- CACNB4 (calcium voltage-gated channel auxiliary subunit beta 4)
- KCNMB1 (potassium calcium-activated channel subfamily M regulatory beta subunit 1)
- LCAT (lecithin-cholesterol acyltransferase)
- SYNGR2 (synaptogyrin 2)
- ALOX15B (arachidonate 15-lipoxygenase type B)
- CORO1A (coronin 1A)
- PIH1D1 (PIH1 domain containing 1)
- SLC2A1 (solute carrier family 2 member 1)
- APOF (apolipoprotein F)
- TNFRSF4 (TNF receptor superfamily member 4)
- IGFBP4 (insulin like growth factor binding protein 4)
